Organism: Homo sapiens
Source: Harmonizome dataset LINCS L1000 CMAP CRISPR Knockout Consensus Signatures
Set type: gene perturbation
Association: gene-gene associations by differential expression of gene A following perturbation of gene B
Measurement: gene expression by L1000 assay

Increased expression (249):
RPS4Y1, POLE2, PRDX2, IGFBP5, MSMO1, ADIRF, RPA3, NUSAP1, ANPEP, LYZ, SCD, HADHA, IDH2, NMU, TMEM158, PTK2, VCAM1, DCXR, CXCL14, HBB, INSIG1, PRPF4, TNFSF13B, ITGB3BP, CCNF,
DCK, SLC37A4, GINS2, HS2ST1, ELOVL6, DUT, ZDHHC6, GINS1, NR2F1, BIRC5, ESR1, RAPSN, PCLAF, HMGB2, OLFM4, CXCL12, CENPU, EIF1AY, GATM, AKR7A2, MAD2L1, PPA2, OIP5, PDGFC, KIF11,
CA12, KIF15, CDCA4, HMGB3, TFPI, TMX1, VBP1, CCNA2, TMPO, NDUFB6, SEC23A, PCP4, SRGN, PRIM1, THYN1, DLK1, RMI1, CDC7, CDK1, PSIP1, AP2S1, ENO2, NEK2, CHI3L1, TNC,
CSTA, PRKD3, PPP1R3C, LRRC40, NCAPD3, TXNDC9, TXLNA, SPCS3, TRMT5, SPARC, PRKACB, NETO2, RLIG1, LOXL1, MCM6, CD40, ATF1, CETN2, ZBED8, BNIP3, C1orf174, TAF5, CHEK2, AMD1, NEIL3,
NPM3, LTBP1, MDFIC, COX7B, KIF20A, FRZB, KIF18B, ASF1B, TK1, DHFR, RBBP8, GGH, CAPZA2, HELLS, SUV39H1, PKM, ERLIN2, KIF4A, SAMSN1, EAPP, LMNB1, CDC42EP4, AHSP, RFC4, MAT2B,
DSCC1, FASN, BNIP3L, RNASEH2A, TMEM165, DLGAP5, NUP37, SSX2IP, KRT19, PLAT, CDKN1B, FBXO5, SKIC8, PLPP3, HPF1, SKP2, RFC3, CCNE2, STOML2, MCUB, RBM3, TSPAN7, STMN1, SLC6A8, NIPSNAP2,
NEMP1, TMT1A, GALNT6, UNG, TMEM106C, KDM5D, NUCKS1, FOXM1, LSM6, PSMA2, CDH3, PCGF2, TMEM38B, COPS4, FGFR3, ICMT, BGN, VRK1, POLA1, GCA, OLFM1, CRYBG1, MTHFD1, FBXO3, LSM5,
CDKN3, AURKA, KRT13, SNRPG, TFDP1, SHCBP1, DPYD, CLINT1, TOP2A, TIMM9, SUSD4, PLEKHF2, MOCS2, PRPS2, PRC1, PLN, SUB1, MEIS2, SNRNP40, EMX2, ARL3, MMP9, IGFBP4, PLPBP, NUDT21,
CRABP2, NUP54, AZF1, HAT1, GSTO1, SFXN1, GNG10, NRGN, ABHD10, MCM2, NSL1, NCAPG2, HTRA1, CEP15, CLCA1, SUCLG2, NHS, ZFP36L1, RACGAP1, KRT5, PTTG1, FRG1, GEMIN2, FADS1, TEX30,
GLB1, AK4, RAB11A, TPSAB1, LBR, CDC20, UBE2C, BUB3, SLC2A4RG, PAFAH1B3, SFRP1, SERPINA1, PRKDC, DNASE1L3, USP7, LIG1, NHERF1, RRM2, RFC5, RRM1, SLC25A15, RTF1, B3GNT1, RSBN1

Decreased expression (248):
XIC, HSPA1A, IFI27, HMOX1, CDKN1A, ATF3, ISG15, CHAC1, MVP, PLAAT3, HSPA6, IRS2, MX1, CRYAB, PRSS23, KLF6, KRT7, GPRC5A, NEAT1, IFI6, NUDT9, GAB2, DNAJB2, TNNC1, POLDIP2,
EFNA1, MAGEA3, ZDHHC11, AKR1C2, APOD, IFI44L, CXCL8, SLC1A1, TENT5A, ANXA3, SCGB2A2, ASS1, HTATIP2, FHL2, RELB, CXCL5, PPP1R15A, IFIT1, HSPH1, PLPP2, IRF7, MYC, SCGB1D2, DDIT3, H2BC12,
SCGB2A1, ATF4, CXCL2, DSP, CEBPB, TIPARP, HSPB8, AGR2, TTC17, MAP7, CYP4B1, PCDH9, PAK1, RRAD, S100P, KLHL24, OAS1, PKD1P1, MYO6, DST, PMAIP1, PIEZO2, MIR22HG, BMP2, TUFT1,
FLRT3, MAGEA12, USP47, NBPF10, TCIM, PRKCZ, HSP90AA1, RBMS1, PEG10, CPD, ASNS, NEU1, H2BC5, FKBP11, RIGI, AMIGO2, NRCAM, GOLGB1, CD55, AKAP9, ANKRD11, AHSA1, YBX3, SLC7A11, EGR1,
GADD45B, PBX3, CCN3, EPB41L3, IER5, GAPDH, TNFAIP3, LAMC2, PLCB4, RRAGC, CTTN, MYRF, PUF60, FOSL2, PERP, ACTA1, POSTN, SYNGR3, AMDHD2, EGFL6, CYP24A1, ZFP36, GADD45A, CX3CR1, ADAM10,
WARS1, SLPI, GABARAPL1, GCNT3, NFATC3, GTPBP2, ALOX5AP, DUSP10, ALDH3B1, LRRFIP1, FSTL3, KLF5, MAP1LC3B, ANKRD12, CAPN3, COL9A3, DUSP4, IFIH1, BIK, NPIPA1, KLC1, PTP4A1, CDV3, LAPTM4B, TOX3,
FXR1, SFTPB, P4HA2, MAP4K4, NPC1, KYNU, SULT1A1, DKK1, TGFBR3, SLC67A1, RFTN1, MAFG, PTPRM, AGTR1, HSPA2, NVL, SLC12A2, TTN, C21orf91, SAT1, SERPINB2, NFKBIA, NKX2-1, SLC3A2, HERC6,
ELL2, LYST, TAX1BP1, RND3, HACD1, INPPL1, SNHG32, STX3, SCUBE2, DNAJC2, MAGEA1, OPTN, RSRC2, PLEKHB1, LGALS3BP, ARAP2, SQSTM1, SEMA3B, SERPINB8, OGA, WASL, KLHL41, ZNF281, ABCA8, ADRB2,
ZNF586, AZGP1, HSPB1, ADAMTS5, EIF5, HOMER1, TNFAIP2, BECN1, RHOF, VLDLR, COBL, ESRP1, MGLL, HOMER3, QDPR, ZNF195, MARCHF6, GATA6, XAF1, SSX1, CXCL13, HMBOX1, INPP4B, MX2, NADSYN1,
FN1, F2RL1, SOX4, DNAJB1, IGF2BP3, TBCB, DDX21, RNF167, DOCK9, TTC39A, ZBTB35, SAMD9, SERPINH1, TNFRSF21, PPFIBP2, AKAP8L, PDZD2, BCAS1, CCL20, PICALM, AKR1C1, LIF, ME1

Gene set: LRRC32
leucine rich repeat containing 32. This gene encodes a type I membrane protein which contains 20 leucine-rich repeats. Alterations in the chromosomal region 11q13-11q14 are involved in several pathologies. [provided by RefSeq, Jul 2008] (NCBI Entrez Gene Database, 2615)
Link: https://ncbi.nlm.nih.gov/gene/2615
